Organism: Homo sapiens
Source: Harmonizome dataset LINCS L1000 CMAP Chemical Perturbation Consensus Signatures
Set type: small molecule perturbation
Association: gene-small molecule associations by differential expression of gene following small molecule perturbation
Measurement: gene expression by L1000 assay

Increased expression (214):
ATP1B2, ADORA3, CD164, AGFG2, ADAMTS12, CRCP, ARSF, PGK1, COQ6, EMC8, SH3BGRL, NTNG1, GABRB1, GPC5, KCNIP1, ZNF207, CHMP5, BLVRB, EPCIP, SLCO1C1, UBE2K, RGS19, SSX2IP, DPF3, FABP7,
UBE2E1, MPHOSPH6, CA7, ORC3, DCAF6, MATR3, ACSBG1, SLC1A1, MSR1, RLBP1, HMGA2, GLIPR1, RPP40, ARL5A, CCNC, BCO1, KRT32, TAAR3P, SCIN, MDM4, MAPK10, ARHGAP12, CHRNA6, MAPKAPK5-AS1, P2RY4,
PHKA1, PIN4, CRYGA, GGTLC2, ATP5F1C, EPHA5, HHEX, ZC3H15, APOC1, FAM90A1, SLBP, RPL23AP7, SNRPN, TRIM14, BCAP29, MYBPC1, TAS2R3, SLC30A3, ATG12, XPNPEP3, SSBP1, NXPH4, PXMP4, MT3, EFR3A,
ACP1, SLC4A4, AGRP, HPCAL1, TREM2, LINC00474, ART3, FPR3, ZBTB24, NEU3, ABHD3, SRSF10, RGS10, GPATCH4, CPVL, TNFRSF11A, CD59, NDUFB3, SARDH, SERHL2, PLAC1, CACNG1, LYZL6, PLA2G5, HLA-DPA1,
LCT, PTCD3, AGPAT5, UGT2B28, C1orf21, SLC16A10, MGAT4A, SCN2A, OR12D3, NPAP1, GLUD2, WNT16, SNHG20, KCNJ5, MPV17, TCP10L, AHDC1, PHEX, ITPR1, PRELID3B, GDF9, PUM2, SGCE, ZFR, TGFB2,
TDRD1, CREBZF, DSCR4, ASTN1, ATP4A, CNBP, DNAJA2, FKBP5, HSBP1, DEF8, FCGBP, AZGP1P1, MPC2, MOB4, REPS1, CA5A, POU3F2, LYRM2, MORC4, IQSEC2, NEK7, CROT, KREMEN2, KIRREL1, FZD7,
PKDREJ, CYP21A2, PSMG1, GRPEL1, HSPA14, PDE8B, CYP11B1, TMEM14B, OXTR, MDH1, FAR2, BZW2, PGM5, CYBRD1, ACE, TM6SF1, GAP43, SEC14L2, SYNCRIP, LIMCH1, MCCC2, COX7B, JAKMIP2, SH3TC1, OR10J1,
COMMD10, DIO2, LIAS, SLC25A12, RHPN1-AS1, FGF14, ANKH, RNF115, KRT20, TEX13B, HLA-DOA, MRPL39, HMGN1, HNRNPK, PRDX3, TFB1M, KLRG1, DCAF16, MIR9-1HG, RYR3, IL1R2, PRPF39, ALDH2, ADSS2, HEMK2,
DR1, AVPR2, SLC13A2, EOLA1, SLC6A7, H4C1, DAP3, ATP5MC3, ALK, APRT, CD33, SDAD1, CALML5, DRC4

Decreased expression (211):
RBM6, CTCF, ARHGAP1, COL16A1, ACP2, RBM10, ARFGAP2, RRBP1, FNBP4, C14orf93, IRF4, PIM2, KAT5, NSD1, EGFL6, C2, RMND5B, P3H3, PAOX, OGFOD3, THOC1, DHRS1, F11R, POU2AF1, TP53BP1,
ACTR1A, CLASRP, LAX1, CACFD1, GOLGA3, KHDRBS1, ZNF768, TXLNA, CTC1, ABCF1, COL5A2, RBM5, PCK2, DHX8, HACL2, SKIC2, WDR13, RETREG3, CKAP5, SETDB1, KLC1, NDST2, NUCB2, BAZ2B, WDR6,
TFF1, TMEM176A, P3H1, HMGCL, COG4, CSTPP1, TMEM176B, ZNF24, SMARCD1, ZHX2, LUC7L, TECPR2, VPS52, PI4KB, RABGGTA, PEX14, LPGAT1, F7, PLXNB1, VGLL3, AMOTL2, SEMA4C, SSRP1, LMNB1, TFF3,
IFT54, NUCKS1, SSH3, CCS, CD226, APOBEC3F, ARL4D, TMEM222, URGCP, UBE2C, ERCC5, EXOSC10, SLAMF7, RFX3, SUN2, ZNF592, BMS1, CDC16, TNFRSF14, SRRM2, TRIM26, FBXW4, ARAF, GZMB, FANCG,
KCNK15, MEST, SEC24C, NXF3, PIK3CB, DFFB, TRO, WT1-AS, RXRB, PTGIR, ALMS1, SERPINH1, UBA7, MMP14, ATG13, NCKIPSD, ZNF337, DHX30, IQCC, TBCD, FRAT1, PDE1A, EIF4G3, ECPAS, DCTN1,
CDK5RAP2, STAT5A, SMARCA4, IGFBP2, ISLR, PALM, C11orf24, EGFR, UBOX5, CFB, CD248, UBXN6, ZNF672, CLDN3, PTPN6, FTH1, KCNG2, GNL1, KIF1B, LAPTM4B, XRCC1, NECTIN2, TMEM97, NCBP3, TSC22D1,
USP19, PRPF31, DDB2, ADRA2C, SAFB, TULP4, ACKR3, DDAH2, ESR1, ESYT1, PGR, MSL3, TBC1D17, SERPING1, CELSR2, TUT1, AARS1, KBTBD4, CHD3, TRIM68, PSMC3, DAG1, APOL1, MANF, IGF1,
TAX1BP3, CDK5RAP3, CELA2B, SLC35C1, PARP1, MAN2C1, IP6K1, AGO1, NRDC, CELF1, NMT1, SNRNP70, WSB1, DCPS, SLC1A5, ILRUN, SRSF4, CHD8, NDUFV1, MAP3K4, SELP, NBL1, HDLBP, ANAPC5, VOPP1,
AFG3L2, EXT2, MYG1, GDAP1L1, TNIP3, TFE3, RBM23, MAML1, CCL4, HTT, TMEM214

Gene set: BRD-K86937728
